Compound: benfluorex
Species: Homo sapiens
Database: DSigDB
Evidence: expression signature from Connectivity Map microarrays

Down in HL60 cells (2):
- CDV3 (CDV3 homolog)
- NXT2 (nuclear transport factor 2 like export factor 2)

Up in HL60 cells (1):
MX1

Down in MCF7 cells (26):
- WDR1 (WD repeat domain 1)
- COPA (coat protein complex I subunit alpha)
- PICALM (phosphatidylinositol binding clathrin assembly protein)
- NPM3 (nucleophosmin/nucleoplasmin 3)
- SCD (stearoyl-CoA desaturase)
- CCNE2 (cyclin E2)
- TAF15 (TATA-box binding protein associated factor 15)
- HSPA4 (heat shock protein family A (Hsp70) member 4)
- HMGCS1 (3-hydroxy-3-methylglutaryl-CoA synthase 1)
- CYB561 (cytochrome b561)
- STIP1 (stress induced phosphoprotein 1)
- TAGLN2 (transgelin 2)
- DDX3X (DEAD-box helicase 3 X-linked)
- TMED2 (transmembrane p24 trafficking protein 2)
- TMEM230 (transmembrane protein 230)
- ARPC4 (actin related protein 2/3 complex subunit 4)
- RAB5C (RAB5C, member RAS oncogene family)
- PPIF (peptidylprolyl isomerase F)
- MCM4 (minichromosome maintenance complex component 4)
- ANP32A (acidic nuclear phosphoprotein 32 family member A)
- ERG28 (ergosterol biosynthesis 28 homolog)
- MAT2A (methionine adenosyltransferase 2A)
- VAMP3 (vesicle associated membrane protein 3)
- ENO1 (enolase 1)
- MCL1 (MCL1 apoptosis regulator, BCL2 family member)
- FUS (FUS DNA/RNA binding protein)

Up in MCF7 cells (29):
GDF15, MAFF, INHBE, ATF3, NFIL3, AKIP1, IRF9, DDIT3, KLF4, OASL, NUAK2, KLF10, SLC7A11, CCL5, EGR1, ETS2, IFIT2, RIGI, HERC5, DDX60, GADD45A, IFIH1, PMAIP1, TNFAIP3, DDIT4,
OAS1, IRF1, VEGFA, IFIT1

Up in PC3 cells (13):
ATF3 CHAC1 CXCL2 DDIT4 DUSP1 IFIT1 IFIT2 IFIT3 IRF9 OASL PMAIP1 RGS4 ZC3HAV1
